CPC017 MCF7 24H-BRD-K71726959-10.0
Homo sapiens, Enrichr library LINCS L1000 Chem Pert

Set type: genes differentially expressed after treatment with a drug or compound
Resource: https://clue.io/

Up-regulated or higher (39):
- ZXDB (zinc finger X-linked duplicated B)
- EIF5A (eukaryotic translation initiation factor 5A)
- ZSCAN2 (zinc finger and SCAN domain containing 2)
- GINS3 (GINS complex subunit 3)
- BBIP1 (BBSome interacting protein 1)
- CTNNA1 (catenin alpha 1)
- DPYSL4 (dihydropyrimidinase like 4)
- PRAF2 (PRA1 domain family member 2)
- ZXDC (ZXD family zinc finger C)
- BHMT2 (betaine--homocysteine S-methyltransferase 2)
- ICE1 (interactor of little elongation complex ELL subunit 1)
- ZSWIM1 (zinc finger SWIM-type containing 1)
- LEPR (leptin receptor)
- CLCNKB (chloride voltage-gated channel Kb)
- APOE (apolipoprotein E)
- ZSCAN5A (zinc finger and SCAN domain containing 5A)
- DPT (dermatopontin)
- CACTIN (cactin, spliceosome C complex subunit)
- COMMD8 (COMM domain containing 8)
- GYS1 (glycogen synthase 1)
- ARHGAP33 (Rho GTPase activating protein 33)
- MYCBP (MYC binding protein)
- ZWINT (ZW10 interacting kinetochore protein)
- HTR3A (5-hydroxytryptamine receptor 3A)
- ARHGAP32 (Rho GTPase activating protein 32)
- ZC3H7B (zinc finger CCCH-type containing 7B)
- MCM3 (minichromosome maintenance complex component 3)
- ZWILCH (zwilch kinetochore protein)
- PIGF (phosphatidylinositol glycan anchor biosynthesis class F)
- CLEC7A (C-type lectin domain containing 7A)
- FAM131B (family with sequence similarity 131 member B)
- ADAMTS8 (ADAM metallopeptidase with thrombospondin type 1 motif 8)
- GM2A (ganglioside GM2 activator)
- HBB (hemoglobin subunit beta)
- PECR (peroxisomal trans-2-enoyl-CoA reductase)
- C2orf72 (chromosome 2 open reading frame 72)
- B4GALT1 (beta-1,4-galactosyltransferase 1)
- ABR (ABR activator of RhoGEF and GTPase)
- BRD3OS (BRD3 opposite strand)

Down-regulated or lower (22):
- CHD7 (chromodomain helicase DNA binding protein 7)
- APOOL (apolipoprotein O like)
- MYNN (myoneurin)
- RRP1B (ribosomal RNA processing 1B)
- IRF5 (interferon regulatory factor 5)
- IFNGR1 (interferon gamma receptor 1)
- LRRC15 (leucine rich repeat containing 15)
- IL17RC (interleukin 17 receptor C)
- PKLR (pyruvate kinase L/R)
- APEH (acylaminoacyl-peptide hydrolase)
- ELOC (elongin C)
- GTF2E2 (general transcription factor IIE subunit 2)
- DYRK2 (dual specificity tyrosine phosphorylation regulated kinase 2)
- ATP5MJ (ATP synthase membrane subunit j)
- CXXC1 (CXXC finger protein 1)
- IDUA (alpha-L-iduronidase)
- AK2 (adenylate kinase 2)
- TRIB3 (tribbles pseudokinase 3)
- ITGB5 (integrin subunit beta 5)
- HSPG2 (heparan sulfate proteoglycan 2)
- CLN5 (CLN5 lysosomal BMP synthase)
- TADA3 (transcriptional adaptor 3)
